Lipoic acid_A-427
Homo sapiens, Harmonizome dataset Tahoe Therapeutics Tahoe 100M Perturbation Atlas

Lipoic acid perturbation in A-427 cell line (Tahoe Therapeutics)

Set type: drug perturbation
Association: gene-drug perturbation associations by differential expression of gene following drug perturbation
Measurement: gene expression by RNA-seq

Increased expression (100):
PDE4D YBX3 AREG BIRC3 CELF2 SEMA3A PDGFC HIVEP2 DST ZSWIM6 PPP6R3 BIRC2 MDM2 TFPI MPG NPM1 DDX5 NFAT5 EIF4G2 YAP1 MARCHF4 SFPQ CLTC MYPN RPL12
TEAD1 CTNNA1 FNDC3B NCEH1 ANKRD17 INTS6 CANX RAB7A UAP1 RPS2 ZNF217 NEK7 HDAC9 ADGRG6 EZH2 SETX HELLS CDK17 SERTAD2 PCDH7 DYRK1A ZNF644 ANKS1B ERBIN FBXL17
HSP90AA1 EDARADD HUWE1 LPP LARP4B SPAG9 TJP1 VCL CALD1 BRD4 MON2 SIPA1L1 DCBLD2 PDK4 RTN4 SON FNIP1 NIPBL RCOR1 PHC3 PUM2 MARCHF6 TRA2B USP15 RPS4X
DIAPH3 RAPGEF6 PTPN14 EXT1 PSMA7 STK4 TNRC6C WWOX RRM2 ETNK1 RALGAPB TOP1 RAP1B NEGR1 ARPC1B POLA1 MBNL1 SAMD4A NRXN3 SMURF2 TBL1XR1 NCAPG2 PLK2 WNK1 PRIM2

Decreased expression (100):
- VIM (vimentin)
- SCD (stearoyl-CoA desaturase)
- PTMA (prothymosin alpha)
- ALDH1A1 (aldehyde dehydrogenase 1 family member A1)
- SLC2A3 (solute carrier family 2 member 3)
- EHBP1 (EH domain binding protein 1)
- NLGN1 (neuroligin 1)
- ACTG1 (actin gamma 1)
- KPNB1 (karyopherin subunit beta 1)
- ASPH (aspartate beta-hydroxylase)
- HSPD1 (heat shock protein family D (Hsp60) member 1)
- MKI67 (marker of proliferation Ki-67)
- PITPNC1 (phosphatidylinositol transfer protein cytoplasmic 1)
- RPL35A (ribosomal protein L35a)
- LDHB (lactate dehydrogenase B)
- RPS6 (ribosomal protein S6)
- SLC38A1 (solute carrier family 38 member 1)
- IFIH1 (interferon induced with helicase C domain 1)
- S100A10 (S100 calcium binding protein A10)
- USP34 (ubiquitin specific peptidase 34)
- S100A6 (S100 calcium binding protein A6)
- ANXA1 (annexin A1)
- ERRFI1 (ERBB receptor feedback inhibitor 1)
- MATR3 (matrin 3)
- LRRTM4 (leucine rich repeat transmembrane neuronal 4)
- VDAC1 (voltage dependent anion channel 1)
- ROBO2 (roundabout guidance receptor 2)
- NR5A2 (nuclear receptor subfamily 5 group A member 2)
- GNAS (GNAS complex locus)
- SERPINB2 (serpin family B member 2)
- HSPA9 (heat shock protein family A (Hsp70) member 9)
- NHSL1 (NHS like 1)
- POLR2A (RNA polymerase II subunit A)
- SPATS2 (spermatogenesis associated serine rich 2)
- TMSB10 (thymosin beta 10)
- MACF1 (microtubule actin crosslinking factor 1)
- DKK1 (dickkopf Wnt signaling pathway inhibitor 1)
- HSPB1 (heat shock protein family B (small) member 1)
- RPL37A (ribosomal protein L37a)
- RPS27 (ribosomal protein S27)
- PKM (pyruvate kinase M1/2)
- ERO1A (endoplasmic reticulum oxidoreductase 1 alpha)
- MMP12 (matrix metallopeptidase 12)
- SRGAP1 (SLIT-ROBO Rho GTPase activating protein 1)
- PABPC1 (poly(A) binding protein cytoplasmic 1)
- ATP5F1B (ATP synthase F1 subunit beta)
- TPM4 (tropomyosin 4)
- PGK1 (phosphoglycerate kinase 1)
- HNRNPD (heterogeneous nuclear ribonucleoprotein D)
- RHOA (ras homolog family member A)
- RPS16 (ribosomal protein S16)
- SEPTIN7 (septin 7)
- TAF15 (TATA-box binding protein associated factor 15)
- CUX1 (cut like homeobox 1)
- AKAP12 (A-kinase anchoring protein 12)
- RPLP1 (ribosomal protein lateral stalk subunit P1)
- RERE (arginine-glutamic acid dipeptide repeats)
- BCHE (butyrylcholinesterase)
- KDM3A (lysine demethylase 3A)
- KIF5B (kinesin family member 5B)
- ZNF292 (zinc finger protein 292)
- AHNAK (AHNAK nucleoprotein)
- KRR1 (KRR1 small subunit processome component)
- R3HDM2 (R3H domain containing 2)
- VMP1 (vacuole membrane protein 1)
- RPS27A (ribosomal protein S27a)
- UNC13A (unc-13 homolog A)
- RPL38 (ribosomal protein L38)
- PTGES3 (prostaglandin E synthase 3)
- MTCL1 (microtubule crosslinking factor 1)
- BRI3BP (BRI3 binding protein)
- PTPRZ1 (protein tyrosine phosphatase receptor type Z1)
- TMEM123 (transmembrane protein 123)
- RPL31 (ribosomal protein L31)
- PACS1 (phosphofurin acidic cluster sorting protein 1)
- CDH12 (cadherin 12)
- LARP1 (La ribonucleoprotein 1, translational regulator)
- TAS2R14 (taste 2 receptor member 14)
- RPL36A (ribosomal protein L36a)
- BABAM2 (BRISC and BRCA1 A complex member 2)
- PDS5A (PDS5 cohesin associated factor A)
- PCDH9 (protocadherin 9)
- AGAP1 (ArfGAP with GTPase domain, ankyrin repeat and PH domain 1)
- SMARCC1 (SWI/SNF related BAF chromatin remodeling complex subunit C1)
- ASAP1 (ArfGAP with SH3 domain, ankyrin repeat and PH domain 1)
- RPS29 (ribosomal protein S29)
- HMGA1 (high mobility group AT-hook 1)
- HLA-A (major histocompatibility complex, class I, A)
- DENND5B (DENN domain containing 5B)
- PRR11 (proline rich 11)
- KSR2 (kinase suppressor of ras 2)
- STARD4 (StAR related lipid transfer domain containing 4)
- HMGB1 (high mobility group box 1)
- DDIT3 (DNA damage inducible transcript 3)
- PHLDA1 (pleckstrin homology like domain family A member 1)
- RBM25 (RNA binding motif protein 25)
- NEBL (nebulette)
- SYT1 (synaptotagmin 1)
- TSPAN5 (tetraspanin 5)
- CCN2 (cellular communication network factor 2)
